# BRD-K42814713

Organism: Homo sapiens
Source: Harmonizome dataset LINCS L1000 CMAP Chemical Perturbation Consensus Signatures
Set type: small molecule perturbation
Association: gene-small molecule associations by differential expression of gene following small molecule perturbation
Measurement: gene expression by L1000 assay

Increased expression (197):
HMGXB4, NABP1, ING2, HERC2P3, ZNF141, HAS2, PCNX4, MANEA, EXO5, THAP12, SPDL1, METTL4, LEPR, PPA2, H2AZ1, PPP1R8, RCOR3, KIF2A, PTPN12, RIT1, DNAJC24, IL21, GTF2H5, CDYL, SPANXD,
CHMP3, KLHL20, DHX15, TNIP3, NUP54, COPS4, RAB23, ZNF214, TRMT13, FBXL4, UTP25, RAB28, TRPC4, TMA16, DIMT1, AP5M1, MAD2L1, PPWD1, POLI, PTGFR, ZNF140, SOS2, HPF1, CCDC90B, CDKN2AIP,
TTC28, MAGOHB, WIPF1, MSH3, METTL9, BTG4, LATS1, RBM7, BRIX1, S100PBP, AZI2, MRPL9, DIAPH3, BLTP3B, TRIM13, METTL18, PRR16, NEMF, BMI1, ZWINT, AP1AR, MED21, VEGFC, GPN1, SOCS5,
ZNF280D, FEZ2, CMKLR2, SSX1, CDC73, ECT2, GBP1, MAF, GABRP, DLEU1, AIMP1, MRPS18C, MAGEA11, NBN, TEFM, FAM149B1, MUC1, HOXA10, CSNK1G3, CRTAP, RASSF9, HIF1A, RUNX2, TNFRSF9, TCEAL1,
NXT2, USP1, ICE2, INTS12, DEK, GATA1, SLC30A5, ARSJ, MSH4, TMED7, ZNF780B, FPR1, RTRAF, GIN1, FBXO4, MAGEA8, FASTKD3, IL17A, TMEM87A, PIK3C3, HMGN4, MET, TYMS, GNGT1, PIGK,
FGF7, SPART, IBTK, CFAP68, AGGF1, GREM2, ICOS, FYN, RRM2, ZKSCAN8, KEAP1, RYK, ARGLU1, PRKD3, TRAT1, CRBN, METAP1, RRP15, YEATS4, STAG2, IGFBP1, TRMT5, BTC, PENK, TAF1B,
ZFP69B, ACTR8, RABIF, NSA2, HMGB2, DNAAF2, TMEM267, FBXO5, CYP39A1, SAGE1, RNF32, CEP192, RFX7, EIF2D, UBA2, TRMT11, DPYD, SGCB, PTPN2, DUS4L, IL26, UFL1, CCL16, DCPS, GTF3C2,
CXCL13, PPP4R2, CXCL2, POLR3F, VGLL3, ZNF415, SPP2, FAM13C, DEPDC1, GNPDA1, C1GALT1, EYA2, NCKAP1, ANAPC10, PF4V1, DPY19L4, HTR2C, IMPG1, CD58, STAG3L4, MINDY3, SIX2

Decreased expression (227):
MT1HL1 MT1H GNAI2 LSR MT1E AP3B2 MAPRE2 REEP2 PLOD3 SIRT7 MT1G GPS1 ATP6V0B SGTA JPT1 MT1F APEH ACOT7 ACAA1 ARHGAP44 SCTR BORCS6 CDKN1A UBE2O SLC29A3
MLEC MNMIP1 PNPLA2 TUBB3 TTC39A SEPTIN6 CLTB SLC1A4 SLC31A2 FBXO2 VILL BCORL1 C1orf35 PEX16 ATP6V0E2 KCNAB2 PNMA2 NOP56 SMPD2 SLC8B1 COPG1 COQ8A OAZ1 DLG4 CCNT1
MMP28 MAP4 REEP4 NT5DC2 CEBPA VGF ARHGEF18 CDK5R2 SPR MAFG GPRASP1 BCAP31 PRR13 ACSBG1 SIRT6 DCXR POU2F2 TNFSF9 CTRL DBNDD1 CTSZ L1CAM PRSS3 PPARD ARHGEF4
CHST8 EEF1A2 GET1 AAAS RIMS3 ABHD4 LRRFIP1 SPATA2L NOC2L THTPA KRT85 SYN1 VPS13D FRY PWWP3A ABCA7 INSR CNPPD1 TRAK1 P4HB DMTN CYP46A1 TCOF1 KLK1 GLI1
NRXN1 PCYT2 PHKG2 TMED3 NUDT18 FBXO41 RAD9A FBXW7 GMPPA ISG15 INF2 USP4 MAPT SQOR INPP5K ARMC7 RUNDC3A AATF PLEKHA1 TRPV6 TOP6BL HS3ST2 GIT1 IDH2 IQSEC2
ERI3 HRK DOC2A IPPK NDRG4 PTPN1 MARCHF2 SULT4A1 THOP1 FAM222B CERS4 SLURP1 UBTD1 RETSAT CCL2 CTSE TMEM151B RNF2 NF2 EIF5B POLR2E PLPPR3 LRRN2 LLGL2 GDPD2
ACVR1B SFXN3 UBAP2 CHCHD7 SLIT1 LTK CDHR5 INPP5A RAB3B AKR1A1 ATP5F1D MMP15 SCAMP4 HRAS HSPH1 RASSF7 RANGAP1 LMBR1L DNAJB2 MCOLN1 IRF5 IL22RA1 TUBB4B SLC68A1 TM7SF2
ITPKA MKNK2 AQP8 TSPAN7 BIN3 MICAL1 DUS1L KRT3 MTUS1 LIMK1 HIF3A ATP1B2 CA4 NEFM RAB4B SIT1 ACADS HIVEP2 KLF6 PEBP1 GFOD2 IMPDH1 NUDC SIRPA GAL3ST1
CAMK2A VRTN IGF2BP2 SYNGR2 SLC38A1 SMOX MAP2K3 PSD KATNB1 ACVRL1 MX2 TOM1L2 NKAIN1 PEX2 RPS6KA1 POLR2J SLC7A10 NHERF1 FDXR WBP2 UAP1L1 CELF1 TXNRD2 DENND3 KCTD17
PPIP5K1 CSNK1G2
